Organism: Homo sapiens
Source: Enrichr library LINCS L1000 Chem Pert
Set type: genes differentially expressed after treatment with a drug or compound
Resource: https://clue.io/

Up-regulated or higher (100):
PRKCQ IGBP1 CAPRIN2 SLC35E2B DICER1 UBXN7 EMP1 ADAMTS1 TRIB2 RC3H2 AGL BEX1 KIZ TYRP1 ST18 DNAJC6 RBP1 PROM1 SH3BP5 CCNG1 NR1D2 HSD17B2 CDK19 P4HTM LOC100272216
ALG13 ME2 H2BC5 F2R ANKRD36B FNBP1 FOSB CD44 AXIN1 DKK1 SOX4 CRABP1 ENC1 RAMP1 H2AC25 OPTN CHI3L1 VAT1 ZNF292 NR4A2 NOTCH2NLA RASGRP1 KMT5B CAMLG CEP68
KIF5C ASS1 RBKS SF1 MOXD1 STAG2 AGTPBP1 SRSF7 ZMIZ1 LMO2 FXR1 KLF6 DDX3Y NPIPA1 IRS2 TTC3 ZFTA GPX3 EGR1 PILRB BEX4 KLHL21 EIF4A2 HLA-E CIRBP
PRKAR2B RPL36 ALDH1A3 ANXA4 EGR2 N4BP2L2 ASXL2 CCND2 CAMKK2 KRAS SYNE3 H2BC12 OSBPL1A MAFF MAGEA3 SERPINF1 CXADR CCDC85B CCNG2 RRAGD KLHL24 GATA3 MXRA7 KRT19 SNHG32

Down-regulated or lower (102):
- ADAM12 (ADAM metallopeptidase domain 12)
- AKR1B10 (aldo-keto reductase family 1 member B10)
- AKR1C1 (aldo-keto reductase family 1 member C1)
- AKR1C2 (aldo-keto reductase family 1 member C2)
- AKR1C3 (aldo-keto reductase family 1 member C3)
- ASNS (asparagine synthetase (glutamine-hydrolyzing))
- ASPH (aspartate beta-hydroxylase)
- BNIP3 (BCL2 interacting protein 3)
- CCND3 (cyclin D3)
- CD36 (CD36 molecule (CD36 blood group))
- CDC6 (cell division cycle 6)
- CDK2 (cyclin dependent kinase 2)
- CKAP4 (cytoskeleton associated protein 4)
- COL14A1 (collagen type XIV alpha 1 chain)
- CSRP1 (cysteine and glycine rich protein 1)
- CTSZ (cathepsin Z)
- CYB5A (cytochrome b5 type A)
- CYP1B1 (cytochrome P450 family 1 subfamily B member 1)
- DDIT4 (DNA damage inducible transcript 4)
- DOCK10 (dedicator of cytokinesis 10)
- DTL (denticleless E3 ubiquitin protein ligase adapter)
- EGLN3 (egl-9 family hypoxia inducible factor 3)
- EIF4EBP1 (eukaryotic translation initiation factor 4E binding protein 1)
- EIF5A (eukaryotic translation initiation factor 5A)
- ENO1 (enolase 1)
- ERH (ERH mRNA splicing and mitosis factor)
- FEN1 (flap structure-specific endonuclease 1)
- FKBP14 (FKBP prolyl isomerase 14)
- GARS1 (glycyl-tRNA synthetase 1)
- GATAD2A (GATA zinc finger domain containing 2A)
- GINS1 (GINS complex subunit 1)
- GINS2 (GINS complex subunit 2)
- GLIPR1 (GLI pathogenesis related 1)
- HILPDA (hypoxia inducible lipid droplet associated)
- HK2 (hexokinase 2)
- HSPA5 (heat shock protein family A (Hsp70) member 5)
- ICMT (isoprenylcysteine carboxyl methyltransferase)
- IGKC (immunoglobulin kappa constant)
- IMPA2 (inositol monophosphatase 2)
- JCHAIN (joining chain of multimeric IgA and IgM)
- LMNB1 (lamin B1)
- LRRC17 (leucine rich repeat containing 17)
- LTB (lymphotoxin beta)
- LYZ (lysozyme)
- MAP7 (microtubule associated protein 7)
- MARS1 (methionyl-tRNA synthetase 1)
- MCM10 (minichromosome maintenance 10 replication initiation factor)
- MCM2 (minichromosome maintenance complex component 2)
- MCM3 (minichromosome maintenance complex component 3)
- MCM5 (minichromosome maintenance complex component 5)
- MLLT11 (MLLT11 transcription factor 7 cofactor)
- MMP12 (matrix metallopeptidase 12)
- MYCBP (MYC binding protein)
- NAT1 (N-acetyltransferase 1)
- NDRG2 (NDRG family member 2)
- NEFL (neurofilament light chain)
- NME1 (NME/NM23 nucleoside diphosphate kinase 1)
- NRG1 (neuregulin 1)
- OAS1 (2'-5'-oligoadenylate synthetase 1)
- P3H2 (prolyl 3-hydroxylase 2)
- PCNA (proliferating cell nuclear antigen)
- PDGFRL (platelet derived growth factor receptor like)
- PDIA4 (protein disulfide isomerase family A member 4)
- PFKFB3 (6-phosphofructo-2-kinase/fructose-2,6-biphosphatase 3)
- PGAM1 (phosphoglycerate mutase 1)
- PGK1 (phosphoglycerate kinase 1)
- PHGDH (phosphoglycerate dehydrogenase)
- PLAC8 (placenta associated 8)
- PLOD2 (procollagen-lysine,2-oxoglutarate 5-dioxygenase 2)
- PMAIP1 (phorbol-12-myristate-13-acetate-induced protein 1)
- PNP (purine nucleoside phosphorylase)
- PON2 (paraoxonase 2)
- PPP1R3C (protein phosphatase 1 regulatory subunit 3C)
- PSAT1 (phosphoserine aminotransferase 1)
- PYCR1 (pyrroline-5-carboxylate reductase 1)
- RAB5IF (RAB5 interacting factor)
- RANBP1 (RAN binding protein 1)
- RRM2 (ribonucleotide reductase regulatory subunit M2)
- SCGB1D2 (secretoglobin family 1D member 2)
- SCGB2A1 (secretoglobin family 2A member 1)
- SDF2L1 (stromal cell derived factor 2 like 1)
- SHMT2 (serine hydroxymethyltransferase 2)
- SLC16A3 (solute carrier family 16 member 3)
- SLC1A4 (solute carrier family 1 member 4)
- SLC7A11 (solute carrier family 7 member 11)
- SLC7A5 (solute carrier family 7 member 5)
- SNRNP25 (small nuclear ribonucleoprotein U11/U12 subunit 25)
- SPP1 (secreted phosphoprotein 1)
- SRGN (serglycin)
- STIP1 (stress induced phosphoprotein 1)
- TCN1 (transcobalamin 1)
- TFF3 (trefoil factor 3)
- TIMELESS (timeless circadian regulator)
- TK1 (thymidine kinase 1)
- TMEM176B (transmembrane protein 176B)
- TOX3 (TOX high mobility group box family member 3)
- TPD52 (tumor protein D52)
- TUBG1 (tubulin gamma 1)
- UGDH (UDP-glucose 6-dehydrogenase)
- WNT5A (Wnt family member 5A)
- YARS1 (tyrosyl-tRNA synthetase 1)
- YWHAE (tyrosine 3-monooxygenase/tryptophan 5-monooxygenase activation protein epsilon)

Set: LJP006 HS578T 24H-OSI-027-3.33
